Organism: Mus musculus
Source: Enrichr library RNAseq Automatic GEO Signatures Mouse
Set type: genes differentially expressed between conditions of a GEO RNA-seq study

Up-regulated or higher (250):
Dkc1 Ecel1 Hnrnpu Cep170b Calhm5 Nhsl2 Nudt4 Eif1a Slc5a8 Itpr3 Emp3 Cav1 Flt1 Ift54 Pwp1 Pcolce2 Stx11 Dysf Serbp1 Fn1 Pde1a Shisa3 Cttn Anxa2 Pstpip1
Chn1 Glis3 Kif26a Ccnd3 Rsl1d1 Cpne7 Grwd1 Clgn Ctbp2 Wdr3 Gnl3 Apln Cxcl14 Hs3st3b1 Cmtm7 Igfbpl1 Vwa3b Nptx2 Arhgap22 Kitl Hmgcll1 Tmem171 P3h2 Tnfrsf12a Kti12
Ifi209 Scrn1 Lpo Col18a1 Jun Rgs4 S100a6 Pcgf5 Wdr43 Klrb1c Anxa11 Bbs12 Ltbp1 Cmah Ecm1 Dock8 Faim2 Kcna5 Qtrt2 Lrrc8c Zc3h15 Sel1l3 B4galt6 Osmr Aldh1a3
Nucleolin Col6a1 Camkv Tnfsf18 Nifk Micall2 Npm1 Rflna Ppid Ppp2r2c Creld2 ADSS Nnat Ifi202b Cd44 Pkp2 Dis3 Ifi203 Adamts19 Tcf7 Lpin3 Camk1d Ssc5d Dock5 Jcad
Tspan4 Spp1 Inpp5f Dnajc2 Pxdc1 Piezo1 Txnrd1 Akr1c14 Eif3a Noc3l Slc26a9 Stard8 Tafa2 Adgrg6 Fcgr4 Trim9 Il1r1 Epb41l1 Plxnd1 Pdia3 Akr1c18 Adamts8 N4bp3 Cemip Col6a2
Ptpn13 Kdelr3 Il1rap Cfap43 Met Pfdn4 Ankrd27 Ppl Mdn1 Shisa6 Gnpnat1 Arhgdig Pdlim2 Etf1 Nop58 Lypla2 Itpripl2 Ube2ql1 Spaar Gypc Mphosph10 Cdon A730049H05Rik Samd5 Ncbp1
Pla1a Manf Epha2 Lratd2 Fam107b Pinx1 Scml4 Trabd2b Nexn Obi1 Ahnak2 Ptpn14 Casp8 Hdac1 Ociad2 Cebpz Aida Abcg2 Ptcd3 Wdr77 Polr1b Cdh6 Gpx7 Sbno2 Nop2
Gm6505 Dio2 Rpf2 Tex10 Eif3j2 Ptprn Ccdc184 Pnma8c Plec TCTE3 S100a11 P2ry1 Flot2 Sgms2 Osbpl3 Atp10a Rgs5 Dnttip2 Tpm4 Dnajb3 Lamc2 Mgat5 Pfkp Mbnl1 Clcf1
Tex2 Il1rl2 Mamdc2 Slc16a6 Baz1a Morc4 Podxl Gtpbp4 Carm1 Akap12 Otud6b Hmga1b Gap43 Brix1 Sema5b Lpl Abtb3 Hmga1 Prokr1 Myh1 Acta2 Rab7b Spsb1 Ece2 Nup153
Lrrc8b Cpne2 Cxadr Mmp19 Olfml2b Ctnnal1 Slc6a17 Rbm3 Ddx18 Tmod1 Fcgbpl1 Adamtsl3 Spta1 Hecw2 Lama3 Slfn8 Col5a1 Naa25 Col12a1 Mylk Sstr2 Plagl1 Trmt10c Plaur Cst6

Down-regulated or lower (250):
Pcsk5 Neil1 Hexa Mpp2 Coro7 Lsamp Clec3b TAZ Atp1a2 Brinp2 Rmnd5a Glmp Ctns Gm5617 Tafa4 Tyro3 Bfsp2 Vamp1 Mx2 Psenen Gstm1 Tmem51 Higd2a Ccng2 Kcnn2
BC029214 Ostm1 Rab20 Smpd1 Six1 Spon1 Rnf167 Glns-ps1 Hes5 Vegfb Kcnmb4 Slc27a1 Dcaf11 Fbxo36 Mroh1 Hk1 Pfkm Tlcd1 Pitpnc1 Hsd17b11 Sybu Eml6 Nkain3 Nrarp Fam78b
Usp11 Klf15 Zfr2 Tfap2a Gprasp3 Ivd 4933405L10Rik Ptgdr2 Cyp4f15 Fam13c Aifm2 Slc38a3 Pnrc1 Plekhm2 Selenop Xkrx Ajm1 H2-Ab1 Sft2d2 Clybl Eps8l3 Glul Mxd4 Fam241a Ogdhl
Rftn2 Gstm7 Exoc3l4 Rubcnl Mapk3 Manba Mapk4 Pax9 Slc6a1 Zkscan5 Ptgds Lysmd1 Tsc22d4 2810408A11Rik Slc1a2 Slc24a3 Sh3bp5l Sez6l Ptms Tmem278 Slc15a2 Csad Pkd1l1 Rabac1 Lmbrd1
Matcap1 Mindy2 Or10ad1 C1qtnf5 Htra1 Gria4 Il2rb Tcp11l1 Evi5l Abcd4 Pnkd Thnsl2 C1qtnf6 Cspg5 Casp9 Tmub2 Srr Grcc10 Cspg4 Gramd2b Abca2 Btg2 Cnp Trim36 Dhrs7
Ikbkg Col20a1 Optn Grin3a Arhgef9 Osr2 Rell2 Rnft2 Ece1 Rnh1 Unc93b1 Gpr146 Plod1 Pon2 Man2b1 Prkd1 Zkscan14 Kazald1 Trp53inp2 Cpxm1 Lrrc61 Ctso Maf Gamt Fam174a
Acy3 Inpp4b Pxmp4 Fnip1 Acsf2 Gata3 Ganc 1700001O22Rik Atg9a Kremen1 Tmsb15b2 Phpt1 Klc4 Ryr2 Pag1 Tecpr1 Six2 Ip6k3 Tcn2 Scrg1 Ctnnd2 Macrod1 Slc13a5 Aldh2 Slc25a18
Pde7b Gpr162 Lat2 Eml3 Mgrn1 Tjp3 Arhgef10l Dnhd1 Clic3 Tmem102 Pld1 Acot13 Fbxo44 Slc22a17 AI464131 Smpd2 Tmsb4x Atraid Arsa AC149090.1 Slc35f5 Astn1 Dmrt2 Dnase2a H2bc4
Ddit4 Acad11 Trappc9 Cib2 Amt Slc2a8 Tifa Sbsn Abca7 Npc2 Ppil6 Mapt Rab13 Ndufv3 Trmu Appl2 Gng7 Galc Cbr4 Nicn1 Pisd Ccdc136 Selenbp2 Maf1 1110065P20Rik
Cfap100 Adgrg1 Bmal1 Frmpd1 Trav3-1 Tgfb2 Calr4 Uckl1 Aco2 Adra1a Rlbp1 Eno3 Igfbp5 Ccdc28b Myh14 Esrrg Gata2 Gsta4 Bkgd Pccb H1f2 Traf4 Abhd17b Nat8f4 Chrnb2

Gene list: Validation Gpd1 Target Glioblastoma GSE110868 1
Study: GSE110868
